# MEX3D

Organism: Homo sapiens
Source: CM4AI KOLF21J CRISPRi Gene Perturbation Atlas, Harmonizome

Up-regulated genes (233):
RGS10, FNDC9, VWA5B2, IL6, C1QTNF7, PSCA, NEUROD2, OR9K2, CCDC171, TPBGL, SIGLEC9, PAGE2, VWC2L, SPRR2A, SDR9C7, MS4A2, ADAT2, HTRA4, SASH3, BCO1, IMPG1, CDH5, PTPN9, IL36B, LMOD2,
MOS, HMX1, MYBPHL, GPR101, LOC107986837, KRTAP10-3, PPARGC1A, SIRPB2, CLRN1, STAG1, ITIH2, BMP6, WNT9B, NT5M, TSPAN19, OR52N4, SHISA8, FETUB, LRRC56, GIPR, USHBP1, TMC2, NWD1, PRR18, IQCN,
PATE4, ERBB2, SLC18A3, CABCOCO1, USH1G, CCNI2, H3C12, HIPK3, MYH7B, ADAMTSL2, TPTE, MYL7, OR4D2, RBM46, CAMK2A, NMB, ASTL, ZNF81, SMOX, STX11, GRM6, OR51M1, C2CD4A, NHSL1, FOXA2,
PPP1R14C, FAM153A, RAB40B, ATOH7, PIK3C2G, STRC, BAZ2B, TEKT5, SLC26A9, OXLD1, PML, ST18, CLEC1A, PKDREJ, VIPR1, B4GALT6, IARS2, P2RX2, DNAH12, TRPV5, IL40, TM2D1, ANKRD33, KNG1, LRRC74B,
GHRH, PRSS55, KRCC1, FYB2, LCN1, MAP3K7CL, SLC31A1, UBXN11, PADI1, MYO1A, SAA1, SOX14, NUTM2B, DISC1, PROK1, LHX1, MYADML2, C6, RRAD, TSLP, GHRL, GDNF, FAAH, RSPH1, F2RL2,
TGM1, FABP12, PTPRH, H3C2, EXTL1, ZFTRAF1, PPDPFL, IFIT1B, NAA40, IL37, NR4A3, CLCA2, ZNF726, NMNAT1, TMPRSS11F, NPIPA8, GPR150, RAD54L, IL17REL, FKBP1C, CYSLTR1, TOPAZ1, LMX1B, SOWAHB, VCX3A,
SLC18A1, PPP1R3C, CLEC19A, SFTPB, TAF9B, METAP1D, PROC, PMIS2, TRIM63, ERAP2, MATCAP2, DOCK3, PTGDR2, RAX, EBF2, TARP, EPHA7, PDCD1LG2, KLF2, NDC80, SLC30A2, MSANTD1, DIXDC1, PLIN4, FAM177B,
GOLGA6L4, TRIL, AP1M1, PER1, LRRTM3, CDHR2, TM7SF3, PTGFR, GNRHR, ADAD1, ST6GALNAC2, TCAP, SYNGR4, OR5A1, CALHM3, C2orf80, TFCP2L1, RASA4, CSNK1A1, FAM234B, OR52E5, LCNL1, CLCNKB, TUBA4B, ZSCAN4,
IGFLR1, TDRD10, CELA2A, CFAP97D2, LRRN4CL, HBG2, PODN, TMEM50B, PNLDC1, PPP1R3G, BRAF, BTN1A1, OVOL3, CACNG1, ADAMTS5, ITGB7, ZDHHC20, NPIPA3, NRG2, TYR, FOXD1, GAS2L2, MGP, CFAP276, S100Z,
PON1, PDZRN4, SMIM35, PNLIP, FAM187B, SELL, GJB2, ARSH
